Organism: Homo sapiens
Source: Harmonizome dataset LINCS L1000 CMAP Signatures of Differentially Expressed Genes for Small Molecules
Set type: small molecule perturbation
Association: gene-small molecule associations by differential expression of gene following small molecule perturbation
Measurement: gene expression by L1000 assay

Increased expression (88):
PRKCD TBX3 DLK1 SEC63 ACSL3 HSPA6 NFIL3 IRF6 HSP90B1 CHORDC1 PTP4A1 HSPA1A AKR1C2 CACYBP SERTAD2 TUBB2A HSPD1 BPHL AZU1 MGP ENPP1 PSAP SERPINH1 IDH1 PBX3
ABHD3 HSPE1 MUC4 HCAR3 COL4A5 HOXB2 EDEM1 S100A9 FABP5 1060P11.3 PHACTR2 CSTA KRT6B SCPEP1 BAG3 FN1 FBP1 HSP90AA1 GREB1 ME1 PXDN MIR22HG HMOX1 CYP4B1 CXCL8
RBMS1 GULP1 EMP1 PIR JUN KRT5 TM4SF1 COL2A1 MNDA CCN2 ARG2 MAFB HSPA8 PEG3 DDIT4 GLRX NQO2 GCLM IFNGR1 KRT6A AZGP1 ABCB6 DNAJB1 SLC7A11 DKK1
AKR1C1 PGD TXNRD1 HSP90AB1 TACC2 FOSL1 SERPINB5 SFN NQO1 ALDH3A1 LIMCH1 HSPH1 CBR3

Decreased expression (55):
APOLD1, B3GNT1, BCL2L1, BTN3A2, CA12, CALB1, CCND1, CCND2, CDC25B, CELF2, CFI, ERBB2, F3, FOXG1, FSTL1, GFUS, GPRC5B, GREM1, HCP5, HEY1, HLA-C, HLA-G, HOXA10, IFITM1, IFITM2,
JADE2, KANK1, LGALS3BP, LMO2, LPL, LY75, MARCKS, MCUR1, MET, MGLL, OXTR, PDGFC, PIP, PLEKHB1, PLK1, PRDX2, PSIP1, RFC2, RNF167, RRP8, SLC39A8, SLC3A1, SMARCA4, TFF1, TFPI2,
TIMM9, TKTL1, TSPAN12, WDTC1, YTHDF1

Gene set: BRD-K61033289_15-Deoxy-?12,14-prostaglandin J2_DV90_6.0_h_10.0_um
